Gene list: 2-NAPHTHYLAMINE
Species: Homo sapiens
Database: Enrichr library LINCS L1000 Chem Pert Consensus Sigs
Set type: genes differentially expressed after treatment with a drug or compound
Resource: https://maayanlab.cloud/sigcom-lincs/#/Download

Up-regulated or higher (248):
ABHD2, ABLIM1, ACAT2, ACKR3, ADM, ADRB2, AGPAT5, AGT, AKAP1, AMIGO2, AMMECR1, ANKRD10, ANXA4, AOPEP, APBA2, APOE, AQP1, AQP3, ATF1, ATP2B1, ATP5MC2, BCAS1, BICC1, BRD2, C2CD5,
C4BPA, C7, CAMKK2, CCL19, CCN3, CCNB2, CD40, CDH13, CEMIP, CFD, CHFR, CHST2, CIAPIN1, CLDN10, CLEC2B, CNOT2, CNOT7, COG2, COMMD8, CPS1, CREB3L1, CRK, CST3, CX3CL1, CXCL12,
CYP51A1, DDX21, DDX39A, DEFA5, DEFA6, DMBT1, DNAJA3, DNAJB14, DNAJC15, DNM1L, DRAM1, DSG3, DYRK2, DYRK3, EDNRB, EIF2AK3, EIF5B, ELOVL6, EMX2, ENC1, EPS8, ERGIC2, ERGIC3, ESF1, ESR1,
FADS3, FAM13B, FGFR3, FKBP1B, FSD1, FZD10, GAD1, GAP43, GAREM1, GATM, GLA, GNAO1, GNG11, GOLGA8A, GOLT1B, GTPBP8, HAMP, HLA-DQB1, HNRNPA1, HOXA5, HOXC10, HOXC6, HP, HS2ST1, HSPA14,
HYOU1, IFRD2, IKBKE, ING3, INSIG1, KANSL2, KIF1A, KRAS, KRT15, KRT7, L1CAM, LAMP5, LEFTY1, LGALS1, LPCAT4, LPL, LRIG1, LRRFIP1, LSM5, LTB, LUM, LYN, LYZ, MAGEA3, MAL,
MAMLD1, MARCKS, MFHAS1, MGLL, MKNK1, MKNK2, MPPED2, MRPS35, MSLN, MT1M, MT3, MUC16, MUC2, MYBL1, NAA15, NBPF10, NDP, NECTIN3, NFATC3, NNMT, NOTCH2NLA, NRXN2, NSMF, OLFM4, OSBPL3,
P2RX5, PACSIN3, PAEP, PAX5, PDE2A, PEG10, PEG3, PELI1, PIGB, PLAC8, PLEKHA1, PLLP, PLPPR4, PLXNB1, PLXND1, PPP1R3C, PPP2R2B, PRR15L, PRR7, PSCA, PSPH, PTGDS, PTGES, PTPRM, PYROXD1,
RABGGTB, RBM34, RBM39, RGCC, RGS10, RRAS2, RSL24D1, RSRP1, S100A10, SAMD4A, SCAF11, SCAND1, SCD, SDC2, SERPINA3, SERPINF1, SGCE, SGK1, SHB, SHLD2, SLC24A3, SLC2A5, SLC30A1, SLC34A2, SLC35D1,
SLC38A1, SLC3A1, SLC75A1, SLC7A1, SLITRK5, SNRPE, SNX4, SPAG4, SPINK1, SPINK4, SPON1, SST, STS, SYNDIG1, SYNE2, TFF2, TFRC, TGFBI, TGIF2, TIMM22, TIMP4, TMBIM4, TMBIM6, TMEM100, TMEM223,
TMOD1, TMT1A, TNFRSF11B, TNNI2, TNS3, TOB1, TRIAP1, TRIM22, TRIM29, TSC22D3, TSPAN12, TSPYL5, TWF1, TXNDC9, TXNIP, UCP2, UQCRH, VAMP1, XPOT, YWHAB, ZFAND1, ZNF160, ZNF395

Down-regulated or lower (244):
SORD, HTATIP2, COLEC12, MET, GSTO1, TTC3, HDGFL3, OAS1, MNDA, SMCO4, PRKAR2B, DSP, ZFAND5, STEAP1, BEX4, SPARCL1, FZD7, CXCL11, HMGA2, ITGAV, FAM8A1, CKB, MEIS2, HMOX1, HPSE,
BTG2, GASK1B, CRELD2, SHTN1, KIF5C, AADAC, GLO1, HSP90AB1, PGAM1, FST, ALDH5A1, CYP26B1, RALB, PLAUR, S100P, IL1A, IGF2BP3, BPI, BAG2, TUBB, ENPP1, ANXA6, ISLR, CD93, FOSL1,
TSPAN3, HLA-DQA1, UCHL1, COL5A2, CES1, UAP1, PNMA8A, FLI1, QDPR, CD9, OLFML3, GIMAP4, ID3, TSPAN7, ARPC1A, PTHLH, GPX2, ID4, EGR3, PELI2, AFF1, NUCB2, ME2, NR0B1, FABP4,
ELMO1, GPR65, GRP, PIP, SQSTM1, MAPK13, ST13, KIF20A, SLC16A1, CST7, BPHL, HLTF, HOMER3, AHCYL2, CASP10, RAI14, TYMP, NFYA, LCP1, CAV1, PGD, PJA2, LAMA3, MPP1, CXCL10,
CEACAM6, CSRP2, ALCAM, PER3, DHRS9, FLOT1, SAV1, PCOLCE2, TUBB2A, DLD, FCGR3B, GPRC5A, IFITM1, ALDH1A3, RBBP4, UBA1, MALL, KRT18, PACSIN2, KLHL21, EPB41L3, KLK5, HIVEP1, CAMK2N1, AZGP1,
NID2, COL4A5, RANBP9, CXCL1, CCN1, ID1, COCH, HSD17B8, IFI27, TSPAN8, PRKCH, MAP4K4, CD14, ASPH, TMEM230, IL2RG, ABCG1, CDH3, F2RL1, CLMN, SIRT3, GLRX, IL1B, RALBP1, ITPRID2,
MSRB2, RNF144A, IER2, AAMDC, PALLD, ATP9A, CST6, NQO2, BAMBI, ECI2, IRS2, CLEC11A, HOXA1, PLAU, AGTR1, LAMP3, CDC20, NAV3, S100A12, GLCE, MMP9, MAGED1, SERPINB2, RDX, FCGR2A,
CHIC2, PCSK2, CADPS2, ATP5F1B, TLR4, MDK, APOBEC3B, SYT1, BSPRY, NEBL, CCN2, ITGAM, GSTA4, THBD, IFNAR1, FN1, ACTA2, PAK1, AKAP9, TMEM185B, NME4, VEGFC, EPCAM, TARP, SMC1A,
SMYD3, CDK14, EGR1, ARRB2, PFN2, PRDX1, MCUR1, ID2, ZNF117, CAPRIN1, KDM1A, SEMA4D, TRAPPC3, EGR2, KIFAP3, DKK2, ITGA5, HHEX, HOXB2, JPT1, C5AR1, ACOT13, DMXL2, USP18, NVL,
DKK1, SERPING1, TPM4, CD99, IGLL1, ELK3, TPM2, RRAS, PSMB2, CD59, CRCT1, COL4A6, SLC38A10, FXYD3, KDELR3, IGFBP6, GJA1, FOXA1, MLLT11
